Organism: Homo sapiens
Source: Enrichr library LINCS L1000 Chem Pert Consensus Sigs
Set type: genes differentially expressed after treatment with a drug or compound
Resource: https://maayanlab.cloud/sigcom-lincs/#/Download

Up-regulated or higher (250):
ABAT, ABCB1, ABLIM1, ADAM9, ADAMDEC1, ADGRG6, ADM, AGO2, AKR7A3, AMOTL2, ANXA11, AOC1, ARF3, ARHGAP29, ARMCX3, ARPP19, ASNS, ASS1, ATP2B1, ATP9A, AUTS2, BID, BMP2, BOP1, BSG,
C1QA, C1QB, CA12, CA2, CALR, CAMK2N1, CAPG, CAST, CCDC85B, CCN1, CCNG2, CD320, CDC20, CDH17, CEACAM7, CFD, CHI3L1, CHPT1, CITED2, CKB, CKM, CLCA1, CLCA4, CLDN3, CLIC3,
CLU, COG5, CORO1B, CRIP1, CRYAB, CRYBG1, CTBP2, CXCL12, CXCL6, CXCL9, CYBA, DACH1, DDX3Y, DEFA5, DEFA6, DENND3, DEPTOR, DGKZ, DHRS2, DLD, DNAJC12, DSTN, DUOX2, ECM1, EDN3,
EFEMP1, EFHD2, EIF1AY, EPHA2, EPHB2, EXOSC4, EZR, F3, FABP1, FAM171A1, FBXO11, FCER1G, FCGBP, FLNB, FNBP1L, FNDC3B, FOXF1, FSTL1, GCG, GFAP, GGT1, GJA1, GMDS, GNAS, GPA33,
GPD1L, GPRC5A, GRINA, GSTM3, HBB, HDGF, HMGB2, HMOX1, ID1, ID3, IER3, IFI27, IFITM2, IFITM3, IGFBP2, IGFBP5, IGFBP6, IL32, IL33R, ITPR3, ITPRID2, JCHAIN, KBTBD11, KDM5D, KLHL21,
KRT18, KRT19, KRT20, KRT8, LCN2, LEFTY1, LGALS1, LGALS3, LGALS4, LPCAT4, LUC7L3, LUZP1, LYZ, MAP7, MDFIC, MET, MMP12, MS4A12, MT1E, MT1F, MT1G, MT1H, MT1HL1, MT1M, MT1X,
MT2A, MTERF3, MXI1, MXRA5, MXRA7, MYB, MYL6B, MYO5C, MYO6, MYOF, NEDD9, NRCAM, NTRK2, NUDT4, NUPR1, OLFM4, OPLAH, OSBPL10, PENK, PFN2, PITPNC1, PLA2G2A, PLAAT3, PLAC8, PLK2,
POLD4, POLG2, POLR2L, PON2, PPDPF, PPM1B, PPP1R16B, PPP1R3C, PRELID3B, PROCR, PRPF4, PSIP1, RAD21, RAP1GAP2, RARRES1, REG1A, REG1B, REG3A, RGS13, RHOBTB3, RHOD, RPS4Y1, RRAS2, S100A8, S100P,
SAP30, SEL1L3, SELENBP1, SEMA3B, SERPINE2, SF3A2, SFRP1, SI, SLC12A2, SLC26A3, SLC35A3, SLC38A1, SLC39A4, SLC39A8, SLC7A5, SLCO1B3, SLN, SMURF2, SOBP, SOCS1, SOSTDC1, SPINK4, SRGN, SRSF1, SSH3,
STXBP2, SULT1B1, TARBP1, TFF1, TFPI2, TIMP1, TM4SF1, TM9SF3, TMOD3, TPD52, TPD52L1, TPM4, TSPAN4, U2SURP, UGT2B15, UGT2B17, VCAM1, VEGFA, WTAP, XPNPEP1, ZBED2, ZG16, ZNF185, ZNF217, ZNF91

Down-regulated or lower (246):
AADAC, ABCC5, ABCG1, ACOT13, ACYP1, ADGRF5, ADH1B, AEBP1, ALG8, ALPL, ANGPT1, ANKRD10, ANXA6, AP1S2, AQP3, AQP9, ARG1, ASPN, ATF5, ATOX1, ATP6V0D1, ATP6V1D, BCHE, BEX1, BRD2,
BRD8, BTG1, BTG3, C3, C4BPA, C5AR1, C7, CD36, CDC42, CDH2, CDH3, CES1, CES3, CFAP20, CHD9, CHST2, CIAPIN1, CKLF, CKS1B, CLDN1, CLDN10, CLEC4A, CLEC7A, CLGN, COL10A1,
COL18A1, COL5A1, COL7A1, COPS7A, CP, CPEB1, CST1, CYP2A6, CYP4B1, DCTN3, DDX3X, DEGS1, DERA, DLK1, DNAJA1, DPYSL3, DSC1, DTL, DYNLL1, DZIP3, ECM2, EDNRB, EFCAB14, EHD3, ELOVL5,
F5, FABP4, FABP5, FADS2, FAIM2, FAM111A, FAP, FBXL12, FCER1A, FGR, FH, FHOD3, FILIP1L, FRY, G0S2, GCH1, GNAQ, GPR87, GSTA1, GSTA4, GUCY1A1, HAL, HERC5, HERC6, HLA-DRB1,
HMGCS1, HOPX, HOXC6, HPGD, HPRT1, HSBP1, HSDL2, HSPA12A, HSPA8, IARS2, IFI44L, IFT27, IGF1, INHBA, INHBB, INPP5F, INSIG1, ITGB1BP1, JMJD6, KCNN2, KDM6A, KIF14, KLKB1, KRT1, KRT10,
KRT14, KRT2, KRT5, LAMP5, LBH, LRRC15, LY6D, LYST, MAF, MAFB, MAGEH1, MCOLN1, MEIS1, MFF, MFHAS1, MGST2, MPHOSPH6, MSMB, MUC16, MX1, MX2, NAB1, NARF, NDN, NDUFA6,
NDUFB6, NFATC3, NID2, NOTCH1, NOTCH3, NRIP3, NUSAP1, NVL, OAS1, OLFM1, OPN3, OXA1L, P4HA1, PCOLCE2, PCSK1N, PDE4DIP, PEG3, PFKP, PID1, PIEZO2, PIGP, PIP, PLAT, PLLP, PLN,
PLPPR4, PLXNC1, PRKCQ, PTGER3, PUDP, QPCT, RADX, RGCC, RNASE6, RNF167, RPA3, RPL26L1, RUFY3, RUNX1, S100A2, S100A7, SCD5, SCGB1A1, SCGB2A1, SERINC5, SERPINB3, SERPINF1, SFN, SFRP4, SFTPA2,
SFTPB, SFTPC, SHOX2, SLC25A46, SLC37A4, SLC38A6, SLC47A1, SMC1A, SPAG6, SPARC, SPP1, SPRR1B, SQLE, SRSF6, ST3GAL6, STAR, STEAP1, STK10, SUSD6, SYT1, TBC1D4, TCF4, TCN1, TFRC, THBS2,
TIMM9, TIMP3, TLR4, TMEM45A, TNFAIP6, TPPP3, TRAPPC2, TREM1, TRIB2, TRMT1L, TUBA1A, TUBB2A, TYRP1, UBL5, UCP2, USO1, VPS35, WDR7, YIF1A, YPEL5, ZNF266

Gene list: KU-C104254
